Organism: Homo sapiens
Source: Harmonizome dataset Tahoe Therapeutics Tahoe 100M Perturbation Atlas
Set type: drug perturbation
Association: gene-drug perturbation associations by differential expression of gene following drug perturbation
Measurement: gene expression by RNA-seq

Increased expression (100):
- B2M (beta-2-microglobulin)
- MSN (moesin)
- PALM2AKAP2 (PALM2 and AKAP2 fusion)
- FOXO1 (forkhead box O1)
- FLNB (filamin B)
- BCAR3 (BCAR3 adaptor protein, NSP family member)
- DOK5 (docking protein 5)
- MAP4K4 (mitogen-activated protein kinase kinase kinase kinase 4)
- MT2A (metallothionein 2A)
- MYH9 (myosin heavy chain 9)
- TGM2 (transglutaminase 2)
- MBNL1 (muscleblind like splicing regulator 1)
- BCL2L1 (BCL2 like 1)
- LRRFIP1 (LRR binding FLII interacting protein 1)
- KCNK1 (potassium two pore domain channel subfamily K member 1)
- B4GALT5 (beta-1,4-galactosyltransferase 5)
- CLU (clusterin)
- KTN1 (kinectin 1)
- HLA-B (major histocompatibility complex, class I, B)
- PICALM (phosphatidylinositol binding clathrin assembly protein)
- MEF2A (myocyte enhancer factor 2A)
- CDKN2A (cyclin dependent kinase inhibitor 2A)
- SEPTIN9 (septin 9)
- ST3GAL6 (ST3 beta-galactoside alpha-2,3-sialyltransferase 6)
- ZC3HAV1 (zinc finger CCCH-type containing, antiviral 1)
- SLK (STE20 like kinase)
- HIVEP2 (HIVEP zinc finger 2)
- MCL1 (MCL1 apoptosis regulator, BCL2 family member)
- LAMC1 (laminin subunit gamma 1)
- SULF1 (sulfatase 1)
- IFITM1 (interferon induced transmembrane protein 1)
- PCDH1 (protocadherin 1)
- IFI44L (interferon induced protein 44 like)
- PTPN12 (protein tyrosine phosphatase non-receptor type 12)
- RPS13 (ribosomal protein S13)
- FOSL1 (FOS like 1, AP-1 transcription factor subunit)
- S100A9 (S100 calcium binding protein A9)
- MT1E (metallothionein 1E)
- EFNA5 (ephrin A5)
- TSC22D1 (TSC22 domain family member 1)
- RICTOR (RPTOR independent companion of MTOR complex 2)
- ACTN4 (actinin alpha 4)
- RPL11 (ribosomal protein L11)
- RPL23 (ribosomal protein L23)
- ECE1 (endothelin converting enzyme 1)
- LUZP1 (leucine zipper protein 1)
- NFAT5 (nuclear factor of activated T cells 5)
- GRB10 (growth factor receptor bound protein 10)
- PLEC (plectin)
- NR3C1 (nuclear receptor subfamily 3 group C member 1)
- APLP2 (amyloid beta precursor like protein 2)
- RNASE1 (ribonuclease A family member 1, pancreatic)
- ATP2B4 (ATPase plasma membrane Ca2+ transporting 4)
- WARS1 (tryptophanyl-tRNA synthetase 1)
- SMAD3 (SMAD family member 3)
- PLAT (plasminogen activator, tissue type)
- CSTB (cystatin B)
- AKAP13 (A-kinase anchoring protein 13)
- TXNIP (thioredoxin interacting protein)
- NIBAN2 (niban apoptosis regulator 2)
- CAPRIN2 (caprin family member 2)
- IFI6 (interferon alpha inducible protein 6)
- FNDC3A (fibronectin type III domain containing 3A)
- RPL36A (ribosomal protein L36a)
- CAPN2 (calpain 2)
- ATXN1 (ataxin 1)
- NCOR2 (nuclear receptor corepressor 2)
- EIF4G2 (eukaryotic translation initiation factor 4 gamma 2)
- CTNNB1 (catenin beta 1)
- HERC4 (HECT and RLD domain containing E3 ubiquitin protein ligase 4)
- BLCAP (BLCAP apoptosis inducing factor)
- CTNND1 (catenin delta 1)
- SRPK2 (SRSF protein kinase 2)
- MDK (midkine)
- IFI27 (interferon alpha inducible protein 27)
- ITGAV (integrin subunit alpha V)
- SOX13 (SRY-box transcription factor 13)
- PCCA (propionyl-CoA carboxylase subunit alpha)
- LAMA5 (laminin subunit alpha 5)
- HIPK3 (homeodomain interacting protein kinase 3)
- HSPG2 (heparan sulfate proteoglycan 2)
- RAB10 (RAB10, member RAS oncogene family)
- RIGI (RNA sensor RIG-I)
- VCL (vinculin)
- RPS21 (ribosomal protein S21)
- AMOTL1 (angiomotin like 1)
- N4BP2L2 (NEDD4 binding protein 2 like 2)
- UBC (ubiquitin C)
- PDE4D (phosphodiesterase 4D)
- DSTN (destrin, actin depolymerizing factor)
- GAPDH (glyceraldehyde-3-phosphate dehydrogenase)
- WAC (WW domain containing adaptor with coiled-coil)
- ID1 (inhibitor of DNA binding 1)
- CDC42BPB (CDC42 binding protein kinase beta)
- TRIP12 (thyroid hormone receptor interactor 12)
- KDM6A (lysine demethylase 6A)
- TJP1 (tight junction protein 1)
- EFNB2 (ephrin B2)
- MPRIP (myosin phosphatase Rho interacting protein)
- EHBP1L1 (EH domain binding protein 1 like 1)

Decreased expression (100):
TIMP3, CD55, AHNAK, ANXA1, HSP90B1, HSPA5, PTMA, MKI67, RBM39, SCD, PJA2, ALCAM, TMSB4X, ATP1B1, VDAC1, CANX, RRBP1, ENO1, GNAS, OGA, ANXA2, FUT8, MORF4L2, SF3B2, ANKIB1,
KDM3A, GOLGA4, ARF1, HDLBP, KRT17, HSPH1, IARS1, GOLGB1, ABI3BP, ZMYND8, TMSB10, TOP2A, ARL6IP1, RAB7A, ANLN, ADAMTS6, DDX17, C4BPB, ABL2, CALU, THBD, LAMB3, DYRK1A, RAB1A, NAMPT,
YWHAZ, FNIP1, RAI14, IRF2BP2, GLG1, RPLP1, S100A2, RPL12, MBNL2, CLDN1, ERC2, PRKRIP1, SEPTIN2, TAS2R14, ASH1L, KCNMA1, DPYD, ACTG1, HMGB1, GNL2, COPB1, BIRC2, PRRC1, LMAN1, ZCCHC7,
TMEM263, UFM1, EIF2AK1, G3BP1, ZRANB2, IFI16, ZMYM2, RAD21, ZEB1, CMIP, AP3B1, RPL35A, TMF1, PIBF1, EMP1, DIS3, RBPJ, RRP12, CALM2, ITGBL1, SRP72, PDGFB, HMBOX1, HSP90AB1, SLC31A1

Gene set: Ciclopirox_Hs 766T
Ciclopirox perturbation in Hs 766T cell line (Tahoe Therapeutics)
